Organism: Homo sapiens
Source: Harmonizome dataset CM4AI KOLF21J CRISPRi Gene Perturbation Atlas
Set type: gene perturbation
Association: gene-gene perturbation associations by differential expression of gene A following perturbation of gene B
Measurement: gene expression by RNA-seq

Increased expression (202):
PRSS27, SDR16C5, IRF5, SYCP2, NDRG1, RASGRP3, HKDC1, HMGCS2, IL5RA, ZNF541, LYZL6, TMEM132E, LRRIQ4, CRYGA, GALR3, MPP4, SLC38A3, VGLL2, KLHL10, KCNA7, WNT9B, SSTR5, LCN15, GNAT3, C3orf22,
CYP4F12, ANKRD34A, CPNE8-AS1, PEAK3, DMRTC1B, GYPB, TNFSF10, RSPO3, OPRL1, GIMAP4, RGPD4, LGI1, PPP1R3A, TRAF3IP3, OPN1LW, AREG, MAS1, OR9H1, ZAP70, CPLX3, OR1R1, MYO1G, LGALS4, MMP20, FAM90A12,
NAA11, LY6S, PTH2, CSTL1, GJB1, SAPCD1, MCEMP1, OR5H2, RHOXF2, TUBA3D, YIPF7, NXPE2, THPO, OLAH, MEOX1, TLR1, TMEM276-ZFTRAF1, MCHR2, TSPAN1, APOBEC3A, WRAP73, GUCY1A1, STPG3, BLK, RRAD,
UBE2L5, SLC35G6, PCDHB8, TRIM10, G6PC1, CYP2E1, IL22RA1, CD1C, KLRK1, CD6, HLX, CFHR3, DNAAF1, EVPLL, ARL13A, DMRT1, SIGLEC11, CLRN1, B4GALNT2, DPRX, SYNE3, GPR61, F13B, CST4, LCNL1,
EDN1, CFB, OR10R2, CDHR5, LCN1, MUC13, KRT6B, TEKT5, TTC9B, PLA1A, ZC3H11D, APOC2, HNRNPD, SPINK9, SERINC4, TRADD, YY1AP1, KAZALD1, NOBOX, STAB1, GH2, FGF18, GLT6D1, ERVV-2, PLA2G5,
SLC17A3, CYP2C19, SLC51B, SNTN, GOLGA8R, KCNH3, TMPRSS15, DMRTB1, SPNS3, PLOD2, AMER2, LRRC32, SLC40A1, ANKRD62, PRSS54, PGR, LHX5, DBX2, ACKR1, BCL2L15, PLCD4, DCN, ALDH3A1, TGM3, ARMC12,
CREB3, ZNF704, SH3BP4, SLC16A7, SMIM24, CAMK2N2, LIMCH1, ITGBL1, GCC2, BACE1, SIT1, C19orf44, CLDN12, DAGLA, ABCA13, CHIC1, IKZF3, RNF180, PRKCD, TMEFF2, BRME1, FAM168A, ZNF212, FAM111B, TSPAN12,
ZNF2, CFAP299, LCMT2, BCLAF1, GLYCTK, RASSF8, ACTR1A, YIPF4, NAXE, CFAP20, PEDS1, CACNG5, ELOA, GRM7, ANKRD23, TTC23, API5, NVL, DROSHA, NRXN2, SPATC1, HSP90B1, TNIK, CAMSAP1, TGDS,
NIP7, PGAM1

Decreased expression (93):
PDCD10, APBB2, GATM, NRG2, CNN2, ADAMTS5, HAL, TNPO3, ALOXE3, MED12L, PTGR3, ZCCHC18, RBM20, ATG4B, HDAC7, BIK, KRT86, CAPS, DNAAF8, PLPP4, GGN, LCN12, MFAP5, GPRASP3, GDNF,
IMPG2, TENT5C, COX7A1, CARD18, FAM167A, SPAM1, HCRTR1, OLIG3, FMO3, CTSF, DRD2, RSAD2, PPP1R14C, ALAS2, ALDH3B1, PLA2G4D, C11orf91, RSPH10B2, DNAJB13, PSORS1C1, OXCT1, TMEM26, MTCL2, NPIPA7, SCMH1,
ZNF687, CRIPTO3, OAS3, MITF, UPK1A, GP1BA, ASPSCR1, C1orf115, LRRTM3, CCDC183, NSUN5, SINHCAF, C2CD2L, PRAF2, GPR137C, SCN5A, SLC18A2, FIZ1, GP6, WDPCP, MLLT3, FBXW10B, DMAC1, NLRC5, POGLUT1,
PHF21B, TGFB3, PCNP, SPCS1, LPAR6, MYRF, AZIN2, MAFA, FLNA, PLOD3, THOC5, ELMO2, PTGIS, POLE, KRABD2, SAT1, FRMD5, RNF138

Set: BATF
basic leucine zipper transcription factor, ATF-like. The protein encoded by this gene is a nuclear basic leucine zipper protein that belongs to the AP-1/ATF superfamily of transcription factors. The leucine zipper of this protein mediates dimerization with members of the Jun family of proteins. This protein is thought to be a negative regulator of AP-1/ATF transcriptional events. [provided by RefSeq, Jul 2008] (NCBI Entrez Gene Database, 10538)
